# BRD-K79222491_2-morpholino-9-(thiophen-3-yl)-N-((5-(trifluoromethyl)-1H-benzo[d]imidazol-2-yl)methyl)-9H-purin-6-amine_PC3_24.0_h_10.0_um

Organism: Homo sapiens
Source: Harmonizome dataset LINCS L1000 CMAP Signatures of Differentially Expressed Genes for Small Molecules
Set type: small molecule perturbation
Association: gene-small molecule associations by differential expression of gene following small molecule perturbation
Measurement: gene expression by L1000 assay

Increased expression (181):
1060P11.3, ACKR3, ADA2, ADD3, ADH1B, ADH1C, ADH6, AHCY, AK5, AKR7A3, ALB, ALDH5A1, ALDOB, AMBP, AOX1, AQP1, AREG, ASGR2, ASPN, ATF3, ATRNL1, BBLN, BEX1, C5AR1, CA2,
CA4, CADM1, CASP1, CCDC85B, CCL20, CCL4, CCN2, CD74, CDH1, CLC, CLEC4A, CLEC7A, COL3A1, COLEC11, CPE, CRIP2, CSTA, CXADR, CXCL10, CXCL2, CXCL3, CYBA, CYTIP, DCN, DEFA4,
DIO1, DKK3, DNM1, DNPH1, DPYSL3, DSP, DUSP1, EIF4A1, EIF5A, ELANE, ENPP1, ENPP2, EREG, FABP1, FGFR3, FGL2, FILIP1L, FOSB, FOXF1, FRY, GADD45A, GADD45B, GAGE3, GASK1B, GLT8D2,
GLUD1, GPM6A, GUCY1A1, H1-2, H2AC6, H2BC21, H2BC4, H2BC5, H2BC8, H3C10, HBB, HCAR3, HEG1, HLA-DQA1, HMGN4, HSPA6, ID1, ID2, ID3, ID4, IDO1, IFI6, IFITM1, IFITM3, IGFBP5,
IGFBP7, IGKC, IGL, IL1R1, IL7R, INHBA, ISG15, ISYNA1, ITGB7, ITIH2, JUNB, KCNJ2, KRT5, LAMP3, LAMP5, LGR5, LRRC17, LYZ, MAF, MAGEA3, MAGEA6, MME, MMP12, MPO, MXI1,
MYC, NR4A2, ORM1, PAH, PCBP2, PCK1, PDGFRA, PEG3, PID1, PLCL1, PMAIP1, POLR1C, PRAME, PRR7, PTGER4, PTGS2, PTPRO, RAPGEF4, RARRES2, RBP1, RCBTB2, RGS5, ROBO1, RTN1, RUBCNL,
SCG2, SDC2, SERPINA1, SERPINA5, SERPINA6, SERPINE1, SERPINF1, SFN, SFRP4, SGK1, SH3BGRL, SNN, SOX4, STC1, SULF1, TCF21, TCIRG1, TEK, TF, THBS1, THBS2, THY1, TMSB15A, TMT1A, TRIM2,
TSPAN7, TUSC3, VNN1, VSNL1, WLS, ZFPM2

Decreased expression (186):
ABCC3, ACBD3, ACSL1, ACSL3, AK1, AKAP10, ALDH3A1, ANP32A, APOBEC3B, ATP1B1, AURKA, BIN1, BLCAP, BLM, BNIP3, BUB1, CA12, CANT1, CAPN6, CAVIN3, CBR3, CCNA2, CCNB2, CD164, CDC25A,
CDC25B, CDK1, CEACAM5, CGRRF1, CIT, CLTC, CRK, CSE1L, CSTF1, CTBP2, CYP1B1, DCK, DKK1, DLGAP5, DUSP4, ECD, EIF4E, ERH, EZH2, FABP7, FHL2, FOSL1, FOXJ3, FUT8, GABPB1,
GLOD4, GNA11, GNE, GOLPH3L, GPRC5A, GSTA4, H1-0, HMGCS1, HOXC6, HSPA14, IDI1, IKZF1, IST1, ITPKB, KCNN4, KIF20A, KIF23, KIF2C, KLK11, KPNB1, KRT7, LBR, LIMA1, LSS, LTF,
MAPK6, MAPKAPK2, MED6, MGLL, MPRIP, MPZL1, MUC5B, MYBPC1, MYO1E, NKX3-1, NMI, NNMT, NOTCH2, NPAS2, NPY, NRIP1, NRN1, NUCKS1, NUP43, NUP54, NUP58, NUP62, PARP2, PCNA, PFKP,
PIK3C2B, PIP, PKM, POLG2, PRC1, PRKCD, PROM1, PRPF4, PRRC2C, PSMA3, PSMG2, PTGES, PTPN12, RAB22A, RAE1, RBPMS, RCHY1, RHOF, RNMT, RNPS1, RPL36AL, RPS11, RREB1, RRP1B, RTRAF,
SACM1L, SCEL, SEC24A, SERTAD2, SIX1, SIX2, SKIC8, SLC16A3, SLC20A1, SLC35F2, SLC7A1, SMAD3, SMCO4, SNAPC1, SNUPN, SPTBN1, SREBF1, SRPX, SUV39H1, SYPL1, TACC3, TBC1D4, TBC1D8, TBL1X, TCERG1,
TCN1, TFAP2C, TFF1, TIMM9, TIPARP, TLE1, TMEM11, TMX4, TNC, TNFRSF10B, TNFRSF1A, TNPO1, TNS3, TOMM70, TRAPPC3, TRPM4, TSPYL5, TXLNA, UAP1, UBE3A, UBXN7, USP22, USP7, VAPA, VAPB,
VRK1, WDR82, XPO7, YBX3, YTHDC1, ZC3H11A, ZFAND6, ZMYM2, ZNF185, ZNF22, ZWILCH
